Organism: Mus musculus
Source: Enrichr library HDSigDB Mouse 2021
Set type: gene signatures collected for Huntington's disease research
Resource: https://www.hdinhd.org/

Genes (14):
Itpkb, Slc7a2, Npl, Slc16a9, Igdcc4, Sytl4, Lix1, Dtna, Wasf2, Rhobtb3, Rgma, Hepacam, Fam107b, Sema6a

Gene list: Genes Up-Regulated In HD Grade 1 Markers In Human Caudate Nucleus (HG-U133B) GSE3790
Study: GSE3790
